BRD-K01614657_-666_A375_6.0_h_10.0_um
Homo sapiens, Harmonizome dataset LINCS L1000 CMAP Signatures of Differentially Expressed Genes for Small Molecules

Set type: small molecule perturbation
Association: gene-small molecule associations by differential expression of gene following small molecule perturbation
Measurement: gene expression by L1000 assay

Increased expression (153):
1060P11.3, ABLIM1, ADAMTS1, ADM, AREG, ARHGEF2, ASNS, ASS1, ATF3, ATF4, BACH1, BCL3, BIRC3, BTG1, BTG2, CARS1, CCL2, CCL20, CCN1, CCN2, CCNL1, CD55, CDKN2A, CEBPD, CEBPG,
CHI3L1, CHI3L2, CHIC2, CITED2, CREB3L2, CTH, CXCL1, CXCL2, CXCL3, CXCL8, DDIT3, DDIT4, DEPP1, DNAJB9, DUSP1, DUSP10, DUSP5, EGR1, EIF1, ETS1, FHL2, FOSB, FOSL2, GADD45A, GADD45B,
GEM, GUSBP11, H1-2, H2AC6, H2BC10, H2BC12, H2BC12L, H2BC4, H2BC5, H2BC6, H2BC7, H2BC9, H3C10, H4C8, HBEGF, HERPUD1, HILPDA, HMGCS1, HMOX1, ICAM1, IER2, IER3, IER5, IFI27, IFRD1,
IGFBP3, IGHD, IGHM, IGKC, IGKV1-5, IGKV4-1, IGL, IL6, INHBA, INHBB, INSIG1, IRF1, IRF7, IRF9, ISG20, JCHAIN, JUN, JUNB, JUND, KDM6B, KLF4, KLF6, KLF9, KLHL24, LOC100505650,
LTF, MAFF, MCL1, MT1E, MT1G, MYC, NEDD4L, NFIL3, NFKB2, NFKBIA, NFKBIE, NR4A1, NR4A2, NUPR1, PDGFA, PEG3, PLAU, PMAIP1, PPP1R15A, PTGS2, REL, RELB, RGCC, RGS16, RGS2,
RHOB, RND1, SAT1, SCGB2A2, SELE, SIK1, SOCS3, SOD2, SOX9, SPRY1, SQSTM1, STC2, TFF3, TGIF1, TIPARP, TNFAIP3, TSC22D1, TUFT1, VEGFA, XBP1, XIST, ZBTB10, ZC3H12A, ZFAND5, ZFP36,
ZFP36L2, ZNF331, ZNF91

Decreased expression (81):
- ABCC4 (ATP binding cassette subfamily C member 4 (PEL blood group))
- ADCY9 (adenylate cyclase 9)
- ALOX5 (arachidonate 5-lipoxygenase)
- ANPEP (alanyl aminopeptidase, membrane)
- ANXA4 (annexin A4)
- APLP2 (amyloid beta precursor like protein 2)
- ARL6IP1 (ARL6 interacting reticulophagy regulator 1)
- ATP6V0B (ATPase H+ transporting V0 subunit b)
- AURKA (aurora kinase A)
- B3GNT1
- CAV2 (caveolin 2)
- CBX3 (chromobox 3)
- CCNA2 (cyclin A2)
- CCNB1 (cyclin B1)
- CCND1 (cyclin D1)
- CCNF (cyclin F)
- CCNG1 (cyclin G1)
- CD93 (CD93 molecule)
- CDCA4 (cell division cycle associated 4)
- CENPA (centromere protein A)
- CENPF (centromere protein F)
- COL4A1 (collagen type IV alpha 1 chain)
- CRYZ (crystallin zeta)
- DLGAP5 (DLG associated protein 5)
- DOK4 (docking protein 4)
- DPYSL2 (dihydropyrimidinase like 2)
- DYNLT3 (dynein light chain Tctex-type 3)
- ERBB3 (erb-b2 receptor tyrosine kinase 3)
- FLRT2 (fibronectin leucine rich transmembrane protein 2)
- GDE1 (glycerophosphodiester phosphodiesterase 1)
- GNAI2 (G protein subunit alpha i2)
- GNPTAB (N-acetylglucosamine-1-phosphate transferase subunits alpha and beta)
- GNS (glucosamine (N-acetyl)-6-sulfatase)
- GOLM1 (golgi membrane protein 1)
- GTSE1 (G2 and S-phase expressed 1)
- HDAC1 (histone deacetylase 1)
- HDGFL3 (HDGF like 3)
- HLA-DPB1 (major histocompatibility complex, class II, DP beta 1)
- HMGA2 (high mobility group AT-hook 2)
- HNRNPA0 (heterogeneous nuclear ribonucleoprotein A0)
- HOXB7 (homeobox B7)
- HSPA1A (heat shock protein family A (Hsp70) member 1A)
- HSPA8 (heat shock protein family A (Hsp70) member 8)
- IARS2 (isoleucyl-tRNA synthetase 2, mitochondrial)
- ICMT (isoprenylcysteine carboxyl methyltransferase)
- KIF14 (kinesin family member 14)
- KIF20A (kinesin family member 20A)
- LAPTM4B (lysosomal protein transmembrane 4 beta)
- LBR (lamin B receptor)
- MKI67 (marker of proliferation Ki-67)
- MOB1A (MOB kinase activator 1A)
- MPZL1 (myelin protein zero like 1)
- MXRA7 (matrix remodeling associated 7)
- NACC2 (NACC family member 2)
- NEK2 (NIMA related kinase 2)
- NME4 (NME/NM23 nucleoside diphosphate kinase 4)
- PBK (PDZ binding kinase)
- PGM1 (phosphoglucomutase 1)
- PLK1 (polo like kinase 1)
- PODXL (podocalyxin like)
- PRSS23 (serine protease 23)
- PSCA (prostate stem cell antigen)
- PTPRN2 (protein tyrosine phosphatase receptor type N2)
- RBP1 (retinol binding protein 1)
- RPS11 (ribosomal protein S11)
- SLC1A1 (solute carrier family 1 member 1)
- SNX10 (sorting nexin 10)
- SPARC (secreted protein acidic and cysteine rich)
- SPINK1 (serine peptidase inhibitor Kazal type 1)
- STMN1 (stathmin 1)
- TBC1D16 (TBC1 domain family member 16)
- TFDP1 (transcription factor Dp-1)
- TFPI (tissue factor pathway inhibitor)
- TM9SF2 (transmembrane 9 superfamily member 2)
- TOP2A (DNA topoisomerase II alpha)
- TRIM14 (tripartite motif containing 14)
- TSPAN3 (tetraspanin 3)
- TWF1 (twinfilin actin binding protein 1)
- UBE2C (ubiquitin conjugating enzyme E2 C)
- UCHL1 (ubiquitin C-terminal hydrolase L1)
- ZMYM3 (zinc finger MYM-type containing 3)
